Organism: Homo sapiens
Source: Harmonizome dataset CMAP Signatures of Differentially Expressed Genes for Small Molecules
Set type: small molecule perturbation
Association: gene-small molecule associations by differential expression of gene following small molecule perturbation
Measurement: gene expression by microarray

Increased expression (100):
ABCF2 ACTR3B ADCK2 ADM AGGF1 AMFR ANGEL2 AP5Z1 AR ARAP2 ARHGEF4 ARNT ATOSB ATP2A3 B4GALT6 B9D2 BEX4 BLZF1 BTRC C1QTNF3 CA4 CACNA1H CASP8 CCDC28B CDADC1
CDC14A CEP85 CHKB COL11A2 CYP2B7P DAG1 DNAJB4 E2F4 EEA1 EXO5 EZH1 FADS2 GNA14 GNG4 GOLGA2 GOSR1 GOSR2 HFE HNMT HOMER3 HPS4 IFT70A IGHA1 IRS2 ITGB4
ITPR1 KCNJ3 LIMCH1 LOC257152 LRP6 MARK2 MIIP MINDY3 MPDZ NADK NCOA2 NUP214 NUP88 PADI1 PBXIP1 PDE3B PDLIM7 PLA2G6 PLIN2 PLXNA3 POMT2 PPIL2 QTMAN RABGAP1L REPS1
RLN1 SHANK2 SLC22A4 SMG1 SPACA9 SSPN ST20 SYNJ2 TBC1D2 TBC1D31 TMPRSS2 TNFRSF11A TOR1AIP1 TPST1 TRAK1 UBE2I VAMP2 WAS XDH ZNF510 ZNF532 ZNF609 ZNF668 ZNF821 ZSWIM1

Decreased expression (99):
- A4GALT (alpha 1,4-galactosyltransferase (P1PK blood group))
- ABHD14A (abhydrolase domain containing 14A)
- ACTL8 (actin like 8)
- AFAP1 (actin filament associated protein 1)
- AFF4 (ALF transcription elongation factor 4)
- ANKRD36 (ankyrin repeat domain 36)
- ATP8B2 (ATPase phospholipid transporting 8B2)
- BACE1 (beta-secretase 1)
- BFSP1 (beaded filament structural protein 1)
- BRPF1 (bromodomain and PHD finger containing 1)
- C10orf95 (chromosome 10 open reading frame 95)
- CCDC85C (coiled-coil domain containing 85C)
- CCNO (cyclin O)
- CDON (cell adhesion associated, oncogene regulated)
- CENPO (centromere protein O)
- CGREF1 (cell growth regulator with EF-hand domain 1)
- CHST11 (carbohydrate sulfotransferase 11)
- CLCF1 (cardiotrophin like cytokine factor 1)
- CLCN2 (chloride voltage-gated channel 2)
- CLSTN2 (calsyntenin 2)
- CNKSR1 (connector enhancer of kinase suppressor of Ras 1)
- CORT (cortistatin)
- CPPED1 (calcineurin like phosphoesterase domain containing 1)
- DAPP1 (dual adaptor of phosphotyrosine and 3-phosphoinositides 1)
- DRD1 (dopamine receptor D1)
- DYSF (dysferlin)
- EHHADH (enoyl-CoA hydratase and 3-hydroxyacyl CoA dehydrogenase)
- EPHA2 (EPH receptor A2)
- ERCC4 (ERCC excision repair 4, endonuclease catalytic subunit)
- EVPL (envoplakin)
- F3 (coagulation factor III, tissue factor)
- FAAP24 (FA core complex associated protein 24)
- FBXO31 (F-box protein 31)
- FKBP10 (FKBP prolyl isomerase 10)
- GADD45G (growth arrest and DNA damage inducible gamma)
- GFPT2 (glutamine--fructose-6-phosphate transaminase 2)
- GPATCH2L (G-patch domain containing 2 like)
- GSTA4 (glutathione S-transferase alpha 4)
- GUCY1B2 (guanylate cyclase 1 soluble subunit beta 2 (pseudogene))
- H2AC18 (H2A clustered histone 18)
- H4C6 (H4 clustered histone 6)
- HIVEP3 (HIVEP zinc finger 3)
- IFI6 (interferon alpha inducible protein 6)
- ITPKB (inositol-trisphosphate 3-kinase B)
- KRT15 (keratin 15)
- LHX1 (LIM homeobox 1)
- LIN7B (lin-7 cell polarity scaffold B)
- LMO2 (LIM domain only 2)
- MATK (megakaryocyte-associated tyrosine kinase)
- MCC (MCC regulator of Wnt signaling pathway)
- MOCS3 (molybdenum cofactor synthesis 3)
- NKX3-2 (NK3 homeobox 2)
- NOCT (nocturnin)
- NPFFR1 (neuropeptide FF receptor 1)
- OR7E156P (olfactory receptor family 7 subfamily E member 156 pseudogene)
- PC (pyruvate carboxylase)
- PCDHB3 (protocadherin beta 3)
- PGBD5 (piggyBac transposable element derived 5)
- PIM2 (Pim-2 proto-oncogene, serine/threonine kinase)
- PLAT (plasminogen activator, tissue type)
- PLCB3 (phospholipase C beta 3)
- PLD3 (phospholipase D family member 3)
- RAMP1 (receptor activity modifying protein 1)
- REM1 (RRAD and GEM like GTPase 1)
- RIPK1 (receptor interacting serine/threonine kinase 1)
- RNPEPL1 (arginyl aminopeptidase like 1)
- RPAP1 (RNA polymerase II associated protein 1)
- RPH3AL (rabphilin 3A like (without C2 domains))
- SLC20A2 (solute carrier family 20 member 2)
- SLC5A2 (solute carrier family 5 member 2)
- SLC8B1 (solute carrier family 8 member B1)
- SPSB1 (splA/ryanodine receptor domain and SOCS box containing 1)
- SYNC (syncoilin, intermediate filament protein)
- TARP (TCR gamma alternate reading frame protein)
- TBX19 (T-box transcription factor 19)
- TCTN1 (tectonic family member 1)
- TDRD1 (tudor domain containing 1)
- TESC (tescalcin)
- TESPA1 (thymocyte expressed, positive selection associated 1)
- TICAM1 (TIR domain containing adaptor molecule 1)
- TMEM53 (transmembrane protein 53)
- TOP6BL (TOP6B like initiator of meiotic double strand breaks)
- TPRA1 (transmembrane protein adipocyte associated 1)
- TTLL1 (TTL family tubulin polyglutamylase complex subunit L1)
- UBQLN4 (ubiquilin 4)
- UPP1 (uridine phosphorylase 1)
- USP27X (ubiquitin specific peptidase 27 X-linked)
- USP5 (ubiquitin specific peptidase 5)
- VEGFC (vascular endothelial growth factor C)
- VIM (vimentin)
- WDR76 (WD repeat domain 76)
- XRCC3 (X-ray repair cross complementing 3)
- ZCWPW1 (zinc finger CW-type and PWWP domain containing 1)
- ZNF141 (zinc finger protein 141)
- ZNF506 (zinc finger protein 506)
- ZNF573 (zinc finger protein 573)
- ZNF606 (zinc finger protein 606)
- ZNF747 (zinc finger protein 747)
- ZSCAN31 (zinc finger and SCAN domain containing 31)

Gene set: harpagoside-7355
